Organism: Homo sapiens
Source: Enrichr library LINCS L1000 Chem Pert
Set type: genes differentially expressed after treatment with a drug or compound
Resource: https://clue.io/

Up-regulated or higher (145):
CRB1, EPCIP, IL17RC, CETN2, FUT9, CHRD, VIPAS39, CCDC25, CEBPD, CEP97, ALG12, ASRGL1, NPEPL1, BUB1, GLP1R, EGF, NRSN2, ERLIN1, LOX, AAGAB, FAM135A, MTF2, BAZ2A, KCNH6, BTF3P11,
PMPCA, ACTG1, CD44, CACNB1, PROS1, CDC14B, KCNF1, ARID4B, BBS10, PAGR1, ATP13A1, IFNA2, ITGB3, ZSCAN5A, CYP51A1, ASMTL, DNAJA2, CLN3, SLC66A2, REEP4, GOSR1, ERAP1, HSPH1, OTOF, PAN2,
EPHA7, CGGBP1, BACE1, ST3GAL6, AKAP9, VAT1, ATG3, CAND1, MELK, ISL1, APMAP, ARID1A, CASP10, CD81, EP300, ARL2BP, GFAP, CRY2, BRAP, CTRB2, EPB41L1, CCKBR, HTR5A, KCTD5, MBNL2,
XBP1, CANT1, NFX1, CDC20, TSKU, BNC2, ARPC4, ADAM17, NR2F6, ANKRD12, BAIAP2, DPYSL4, IGFBP2, AFF1, KIF5C, GCAT, RASGRF1, CD40, CRKL, GABRA6, COPZ1, CIB2, PNLIPRP2, DDX27, WIPF2,
MSX1, ATP6V0E1, NPC1, TOR1AIP1, CRTC3, GH1, AKAP8, MIS18A, PIK3CA, RARB, IGFBP1, COCH, ANK1, ZWILCH, NRTN, ALOX5AP, FAM234B, ASB4, ABCA4, MCOLN1, XK, DR1, CACNB2, C6orf62, ADAMTS8,
ERBIN, RRP12, PLCB3, APEH, KRT10, BCL6, CREBZF, COQ8A, APOOL, CLCNKB, KLHL27, CASKIN2, GAPDH, NOL3, ASCL3, PPP2R5E, ZSWIM1, GNAT1, ASPN, ITGA2

Down-regulated or lower (79):
C3, NALF2, TF, ZSCAN12, MPZL1, PID1, ZZZ3, SMYD3, ZP2, EIF1AX, CDH3, KNG1, JPT2, ARHGAP33, HEG1, ZNF839, EML3, TMEM109, ZNHIT1, ODAD2, GPX1, ZNF93, E2F1, EFCAB11, KCND3,
EIF5A, COQ8B, EVA1B, COX16, EPAS1, ABCG1, ZYX, TAF7L, ZNRF4, RFC2, TSPAN4, PLEKHH3, ZNF84, ECPAS, CYFIP2, ABCD3, WDR83OS, SYTL2, STK25, ID4, NUP93, PIN1, HAGH, ACBD3, ZCCHC24,
FOXM1, BMP7, CLEC7A, FASTKD5, ZPBP, EXOC6B, CADM4, BECN1, ZRSR2, FAM120A, IKBKB, CENPC, ACSF2, ATXN1, POLR1HASP, ENOPH1, ZZEF1, GABRR2, NRIP3, IL6ST, DKFZP434A062, BDH2, CDKN1A, HOXB8, KIAA0319L,
CRCP, RADX, OXCT1, MLEC

Gene set: CPC017 NPC 24H-ipratropium bromide-10.0
